Organism: Homo sapiens
Source: Enrichr library Ligand Perturbations from GEO
Set type: genes differentially expressed after treatment with a ligand
Resource: http://www.ncbi.nlm.nih.gov/geo/

Up-regulated or higher (445):
CD83 CHST15 FLJ43681 TNFSF10 HMGA2 MTF2 IFNB1 ADI1 CCL8 NCOA7 TNFSF13B KIAA1217 DRAM1 PLAU CXCL2 BID MUC1 ZNF217 IL12A CEBPB LYSMD3 CTRL S1PR3 VEGFC BIRC2
ADAMTS6 HAPLN3 GALNT4 HBEGF ENC1 EVA1A TRIB1 MYB PSTPIP2 RNASEH2B LOC646626 NKX3-1 ZC3H12C HECW2 SERPINB2 IL1A FRMD4A MMP12 OR5L1 ZFYVE27 MMP25 COXFA4L3 TRIM56 TSPY1 IL15
CYP51A1 CFB MSC BDKRB1 NFIL3 TMEM171 INSIG1 PGM5-AS1 PDPN LOC286083 PTX3 PIGV GBP3 SACK1C LRIG1 KRT34 NRG1 CCDC88A EDN1 PPIF KDM6B C6orf120 RBM7 CSF3 WASHC4
TNFAIP2 CFAP69 SLC11A2 NAV3 MT1E ITPRIP LAMB3 IER3 S100A3 MYBL1 SLC39A14 ETS1 PTMA BCOR DIPK2B IL6 UGP2 SHB RAB33B MOXD2P CCL20 MIR1275 SLC71A1 ARHGAP27 ZNFX1
MIR155HG DUSP6 CSRNP1 PTGS2 DNAJC2 PCBD2 TBC1D9 DENND3 ZNF675 DENND5A TNF NFKBIE COL16A1 CSF1 ETV7 AHR NFKB2 LOC153577 RNF166 LMO2 ATF1 ZBTB11 MARCO NOTCH2 CCNL1
SLC39A8 TCIM LHFPL2 F3 PLEKHA5 IFIT2 PLK3 MMP3 FTH1P3 RRAD IRAK2 SMOX SMURF2 CCL3 DYNC1LI1 MOB3C IL15RA IFIT5 IFIH1 GAPT TFAP2C PDCD1LG2 TRIP10 SPSB1 BCL3
BCL6 HTR7P1 IFIT3 CH25H POLR2K CXCL5 RUMY4 ZNF697 CXCL10 TAF4B PPP3CC SLC25A24 SLC35G1 FNDC3B ANXA2P1 ZNF12 DLGAP4-AS1 SLC16A6 GBP1 NOCT SOD2 MAFF HIVEP1 CCL7 RAP1B
IL7 KCNG1 VCAM1 SLC2A6 IFNGR2 B3GALT2 MT2A B4GALT1 USP18 ZC3H12A KLF5 DLL1 CACHD1 TAPBP MAP3K8 CAPZA1 DAAM2 TNFAIP6 IL1B FGF2 MSX1 GALNT3 GTF2H1 TNFRSF10B PPM1K
PGBDF CDK6 LOC285628 ADORA2A PLK2 RPL23AP64 PRDM1 GBP1P1 ANKRD1 PCDHB19P ARHGAP31 ABTB2 OLR1 COPS2 CSF2 SLC25A28 PHACTR4 MAP3K5 CLIC6 LOC388849 TJP2 NEDD4L CASZ1 TBX3 ZBTB43
DDIT4 TAP1 TMEM132A TRIM38 TANC1 TUBB2B RAMP3 NUAK2 ZNF763 PTPRE TNFAIP3 FOS FAM43A LAMC2 MIR302C TNFSF18 IGFBPL1 HIVEP2 ARHGEF40 MYO10 SEC24A SOCS3 ESCO2 HNRNPCL2 NPAS2
MIR185 TM4SF1 TUBB2A FAM162A RASGRP1 RNU105C ICAM1 PTGER4 STX11 TRIM47 CDC14B SOCS1 KLF6 MLKL SERTAD2 CCL4L1 ADGRG1 IGBP1P1 CCL3L3 HAS2 PALM2AKAP2 SPRY2 NFKB1 ARID5A LIF
TXNL1 REL WWC1 PMAIP1 LUM ZMYND15 ACKR3 GBP2 ATP2B1 CXCL1 TIFA CD44 IRF1 JUNB CCL2 MFSD2A TNFAIP8 NAMPT TNFSF4 TICAM1 IL9 SNN ESM1 IL4I1 ACTG1P4
PLCXD2 SMIM13 P3H2 EIF1AX NNMT NFATC1 CXCL11 CXCL8 KLF9 TUBD1 DUSP1 NEDD9 RASGRP3 SBNO1 TNC STARD8 KBTBD8 ZFP36L1 RTP4 SGK1 NFKBIA HIVEP3 IL11 CD70 MCL1
FOSB C1QTNF1 SAMD9L IFNAR2 DHX58 C3orf52 PIM3 TFPI2 TDRD7 RCAN1 TNIP1 RELB PPP4R4 NMI KIF2B ATF3 WTAP FAS SAV1 CD82 NR4A2 CMPK2 SAT1 SLC41A2 TMEM143
ZNF214 NGF TAF1D CRB3 PDZRN3 OPTN GPR68 G0S2 MT1G BAMBI APOL6 PID1 MAFG CLDN1 CEMIP2 PIM1 GABRB3 PFKFB4 NAB1 SQOR PELI1 TGFB2 VGF NFKBIZ IL17RB
KLHL24 GBP4 SMAD3 TRIM25 CTHRC1 ERRFI1 ACOD1 TOP1P2 PDLIM4 CXCL6 GADD45A IL32 CREBL2 PANX1 COL7A1 TMEM217 ASPHD2 RANBP9 BIRC3 ETS2 DUSP5 EGR2 SLC25A37 KBTBD7 B4GALT5
ZNF670 GPANK1 SLC1A3 LOC100133315 NINJ1 CD274 TAB2 EFNA1 CYP4B1 ISG20 TFAMP1 DNAJB9 SNORA32 RNF144B LPAR3 TLNRD1 GCH1 RSPO3 RIPK2 CEBPD BTN3A3 LINC00623 TAAR3P PDGFB GFPT2
EHD1 SEMA3C TIAM2 BHLHE40 STPG1 PAPPA SKIL BATF2 CLTC TMEM140 LMCD1 CFLAR SEMA4D SNORD6 ATP2B1-AS1 MT1A ROBO1 C11orf96 UCN2 STAT5A

Down-regulated or lower (155):
ADAMTS18, ALKBH4, ALX1, ANKRD2, ANKRD50, APBB1, ARHGAP5, ARL4A, ARMC7, ARSK, AUNIP, BAZ2A, BCDIN3D, BCL9, BGLAP, BICDL2, BMP4, BRINP3, C22orf39, CALHM4, CDKN2C, CIDEC, CLMB, CNR1, CR2,
CYP27C1, DCDC2B, DCP1B, DDX43, DNAAF2, FAM217B, FDXACB1, FEV, FGD2, FOXF2, FOXL2, FZD2, GNB5, GSPT2, HARBI1, HEXIM2, HOXA11-AS, HOXA5, HOXA9, HOXB13, HOXD12, ID1, ID3, IMP3, INS,
IPPK, IQCC, KCNC4, KCNN2, KCTD2, KIAA1549L, KIFC2, KIT, KLHDC8B, KNOP1, KRT19, KRT8, LGALS9C, LINC02860, LOC100093631, LOC100131034, LOC101927280, LOC101927762, LOC286068, LOC400743, LOC729860, LRRC56, LTF, LY6H, MAMSTR,
MAP7, MBL1P, MCCD1, MIGA2, MIR186, MIR23B, MIR323A, MTIF3, MXD3, NEK6, NOTUM, NR1D1, NR2F6, NRG3, NUDT18, NUDT8, OR4K15, OR6K6, OR6Y1, OSR1, OXER1, PAQR7, PCDH18, PCDHGB4, PDLIM2,
PDYN, PGAP4, PIF1, PITX1, PLAAT2, PLXNB1, PPIL2, PPP1R3D, PRAG1, PRICKLE1, PRRG2, PTGR3, RASSF7, RBM11, RGS4, RIPOR2, RSAD1, RTKN, RTL10, RUNX1T1, SALL2, SEMA6D, SGO2, SH3TC2, SLC26A10P,
SLC38A4, SMAD6, SMCR8, SNORA24, SPATA31A1, SPATA31A3, SPINK8, SPMIP6, SPOUT1, SUOX, TAF6L, TAFA2, TDO2, TMEM232, TRIM46, TRMU, TRUB1, TSHZ1, TSPAN5, TXNIP, WDR27, ZDHHC8BP, ZFP14, ZFP82, ZKSCAN4,
ZNF283, ZNF324B, ZNF692, ZNF695, ZNF831

Set: interleukin-1β_human_fibroblast_GDS4539_ligand:208
Study: GDS4539
